# CRCGN015_MCF10A.TP53.M_24H:A20

Organism: Homo sapiens
Source: Harmonizome dataset Carcinogenome Chemical Perturbation Carcinogenicity Signatures
Set type: small molecule perturbation
Association: gene-small molecule perturbation associations by differential expression of gene following small molecule perturbation
Measurement: gene expression by L1000 assay

n-[4-(5-nitro-2-furyl)-2-thiazo?lyl]formamide 32.78 um perturbation at 24 h in MCF10A.TP53.M (Carcinogenome)

Increased expression (44):
CCL2, LAGE3, SSBP2, CARMIL1, FGFR4, ALAS1, PRKCH, MEF2C, MCOLN1, ACAA1, TIAM1, GET1, FAR2, ATP6AP1, ADRB2, HBB, MRC1, PECR, NOSIP, PXMP2, ELP5, ANGPT1, PABPC4, P2RY6, MMP1,
NSDHL, COMP, ERVMER34-1, LACTB2, SERPINA4, MELK, ARHGEF18, ZNF557, F7, MRPL19, MLLT11, CCL13, CCL18, HPSE, IDH3A, CERT1, PIK3R1, MKLN1, TMOD1

Decreased expression (32):
BASP1, HMG20B, KIF14, PCNA, UFM1, STXBP2, GRWD1, SLC39A6, ASPM, RASSF2, DENND4C, BPHL, TLK2, SNRPB, FMNL3, SGK1, CORO1A, PPP1R26, ALDH7A1, UBA5, RBBP8, RASA2, POLI, MFSD12, ZNF516,
ANKRD36C, IDH3B, COTL1, VAC14, RETN, RHOBTB1, IER2
